Nevirapine-200 mg/kg in Saline-Rat-Liver-0.25d
Rattus norvegicus, Enrichr library DrugMatrix

Set type: genes differentially expressed in rat or human cells and tissues after a compound
Resource: https://ntp.niehs.nih.gov/drugmatrix/

Up-regulated or higher (284):
Abcb11, Abcc2, Acaa1b, Acadvl, Acox1, Acsl4, Adamtsl4, Adora3, Adra2b, Adrb2, Ahcy, Akap4, Akr1c14, Alas1, Alb, Aldh3a2, Ammecr1l, Anapc2, Apoa1, Apoa5, Apoe, Arhgef7, As3mt, Asic3, Aspg,
Atp5mc3, Atp6v1c1, Azgp1, Baat, Banf1, Bcas2, Bet1, Bkgd, Bnip3l, Bola1, Btf3, C7h8orf82, Capn15, Cavin3, Ccdc86, Chchd3, Chst10, Cisd1, Cmbl, Cnot8, Cnppd1, Cops4, Cops9, Cox14, Cox19,
Cox7b, Cpt1a, Crat, Ctla2a, Ctsl, Cyb5a, Cyp1a2, Cyp2c6, Cyp3a18, Cyp3a23-3a1, Cyp7a1, Dapk1, Dazap1, Dcxr, Degs1, Dio1, Dmac1, Dnd1, Dram2, Dus1l, Eef1e1, Eif2s1, Eif2s2, Eif3g, Eif4a1,
Eif4g2, Eif5, Enc1, Ephx1, Esd, Etf1, Exosc5, Fads1, Fam98a, Farsb, Fcna, Fermt2, Ftcd, Fth1, Gadd45a, Gamt, Gars1, Gc, Gch1, Ghdc, Glod5, Glyatl2, Gne, Grhpr, Gsta2,
Gstm1, Gsta3, Gstt3, Gtf2h5, Gys2, Hacl1, Hadhb, Hbs1l, Hmga2, Hmgcr, Hprt1, Hsd17b2, Hspa8, Hspb8, Ibsp, Immt, Inmt, Insig2, Ipo7, Jade1, Jagn1, Kgd4, Lactb2, Lage3, Lamtor1, Lamtor4,
LOC679725, Luc7l2, Maf1, Map2k5, Marchf6, Mat1a, Mcee, Mfsd2a, Mgat3, Micos10, Mrpl16, Mrpl17, Mrpl18, Mrps18b, Mrps23, Mrps24, Mrps35, Mrto4, Msmo1, Msrb1, Mtch2, Mvk, Nap1l4, Ndufb11, Ndufb8,
Nlgn2, Nob1, Npc2, Nploc4, Nptxr, Nqo1, Nr0b2, Nsa2, Nsun2, Nupr1, Osgin1, Pabir1, Pacc1, Pbld1, Pccb, Pecr, Pef1, Pfdn1, Pfdn5, Pfkfb1, Phb2, Pigu, Plau, Pmvk, Pnpla2,
Pold4, Pole4, Polg2, Polr2c, Popdc2, Ppcs, Ppif, Ppp4r3a, Procr, Prph, Prps1, Psat1, Psma5, Psmb3, Psmb7, Psmc2, Psmc4, Psmc5, Psmd12, Psmd3, Psmd5, Psmd6, Psme4, Ptgis, Puf60,
Pxmp2, Pxmp4, Rab5if, Rack1, Rad23b, Rbis, Rdh5, Retreg1, Rexo2, RGD1564906, Rnf139, Rpl10, Rpl10a, Rpl12, Rpl18, Rpl23, Rpl32, Rpl39, Rps11, Rps15, Rps17, Rps19, Rps3a, Rps6, Rpsa,
Rraga, Sar1b, Sars1, Sc5d, Sdhb, Sds, Selenbp1, Selenop, Serp1, Serpina3c, Serpina3m, Sert1, Slc22a18, Slc25a30, Slc25a33, Slc37a4, Slc3a2, Smad5, Smim14, Smim26, Snrnp25, Spp2, Srm, Stap2, Stbd1,
Sult2a1, Sumo3, Tacr1, Taldo1, Tars1, Tcp1, Timm10, Tmem11, Tmem126a, Tmem14c, Tmem205, Tmem256, Tnfaip1, Tollip, Tor1a, Tp53i13, Tpsb2, Tsku, Ttc1, Tubb4b, Ubl4a, Ubqln1, Ubr4, UGT1A6, Ugt2b15,
Urah, Use1, Usp5, Uxt, Vps29, Wfdc2, Zfand6, Zfp354a

Down-regulated or lower (316):
Nme1, Ncl-ps1, C9, Ptgr1, Slpi, G6pc1, Srd5a1, Akr1d1, Desi2, Nipsnap3a, Rcl1, Depp1, Grpel1, Rpl6, Lrp1, Bri3, Copz1, Ceacam1, Rnf10, Acads, Scarb1, G0s2, Prelid1, Acsl1, Ssr3,
Psmg1, Vdac3, Pnp, Pdia4, Ccs, Cyp2e1, Fbp1, Ppp1r3c, Rnps1, Sod1, Ces1c, RGD1565889, Herpud1, Nme3, Rnls, Adtrp, Cd302, Golga7, Arg1, Gucy1b2, Fbxo9, Fetub, Gldc, Rbm8a, Aadat,
Stt3b, Dynll1, Hspa5, Pgrmc1, Hnrnpk, Prkd3, Rnasek, Cpn1, Aadac, Anp32a, Ccdc47, C3, Hsd3b7, Furin, Sparc, Ndufa3, Retsat, Fahd2a, Tsen34, Acly, Gnmt, Cxxc5, Tst, Sult1a1, Erp29,
Cyp2c11, Cdo1, Acp2, Acaa2, Alad, Cth, Ninj1, Trim11, Slc19a2, Itih3, Mbl1, Psmb9, Tgm2, Dpys, Isca2, Mdh2, Ece1, Mrpl15, C13h1orf115, Orm1, Ctsc, Mpst, Rps20, Gsap, Nt5e,
Clec4f, Tent2, Rbm25l1, Gchfr, Acyp1, Psme2, Cul3, Kynu, Myd88, Prdx1, Scp2, Sdc2, Tstd3, Cpb2, Notch2, Wbp1l, Snrpel1, Tagln2, Ankrd13c, Serpind1, Maob, C4bpa, Pigr, Mtarc1, Pemt,
Comt, Rab6a, Ces1e, Hand1, Havcr1, Plpp3, Ethe1, Cdh1, Cldn3, Mfn2, RGD1565157, Fabp1, Ak3, Fgb, Bckdhb, Wbp2, Bcap31, Enpep, Auh, CES5, Hmgcs1, Eef1b2, Mpc1, C1s, Hrg,
Xirp1, Nrep, Zeb1, Tspan12, Rps8, Ankrd46, Ndufb10, Unc5a, Pon2, Reep6, Xpo7, Tcea3, Nfe2l2, Avpr1a, Fbxw5, Kdelr2, Myh9, Secisbp2l, Adh4, Mgst1, Haao, Bltp1, Inhbe, Mgat4b, Ddc,
Plg, Cdip1, Ugp2, F10, C1qb, Hnrnpm, Fabp7, Ndufb7, RGD1309362, Stac3, Ldhal1, Tm4sf4, Pah, Upb1, Rnpep, Pck1, Ca3, Slc40a1, Tmed2, Atp5f1a, Aif1, Urod, Pon1, Rab38, Spcs3,
Txnip, Hspe1, Cd74, Akr1a1, Mgmt, Mrfap1, Clpx, Psme1, Arhgef19, Creld2, Calm2, Rnase4, Fh, Tmem176a, Csad, Lsr, Pdia3, Tram1, Fmo1, Amacr, Gjb1, Tmem50a, Slc27a2, Asgr1, Timm8a1,
Pdia5, Dhtkd1, Ostf1, Canx, C2, Kank1, Cyp2c22, Nr1h4, Nfib, Hadh, SULT1C1, Hao2, Slc22a7, Pnrc1, Atp5mc2, Vtn, Txn1, Erlin1, LOC685548, Ltap1, Abcc6, Tyrobp, Cideb, HSD3B, Hp,
P4hb, Cyp2a2, Gabarap, Ccl6, Serpina10, Sdf2l1, Slc2a2, Amfr, Slco2b1, Tbca, Sec11a, Cyp4f6, Apoa2, Cxcl12, Carhsp1, Sub1, Timm23, Rbp1, Nnt, Ifrd1, Sod2, Nsdhl, Proc, Tmpo, Dnpep,
Wdr83os, Glul, Mtarc2, Cmc1, Hacd2, Tmed9, RT1-Da, Dusp7, Cdc42, Sult1e1, Oaf, Mst1, Cyp2f4, Nme2, Tsc22d1, Hsd17b6, Swi5, Sec11c, Arf5, Hal, Fasn, Selenof, Cyp51, Prdx4, Cd99l2,
Cpq, Dpyd, Kat2b, Zfp36l1, Gbe1, Rdh7, Rhog, Lamp2, Lcat, Adh1c, C4bpb, S100a16, Rarres2, Tmbim6, Cfi, Cib1
